# Epigenomic Setdb1 Mediated Repression GSE136850 1

Organism: Mus musculus
Source: Enrichr library RNAseq Automatic GEO Signatures Mouse
Set type: genes differentially expressed between conditions of a GEO RNA-seq study

Up-regulated or higher (250):
Aff1, Hfe, Lima1, Dtnbp1, Parp8, Ccm2l, Bin1, Plppr3, Umps, Macroh2a1, Adgrl4, Pgap4, Mtus1, Pxylp1, Zbtb10, Top3b, Tbkbp1, Lhfpl4, Spata13, Mcfd2, Thbs1, Ptger2, Rere, Il22ra2, Rnd1,
Lmo4, Ifitm2, Aldh3b1, Pomgnt2, Bcat1, Plekha1, Peli2, Snx7, Srpk2, Rell1, Lrrk2, Jdp2, Slc7a2, Cmpk2, Mpeg1, Skap2, Aff2, Mfap3l, Ano10, 2310030G06Rik, Phkb, Met, Nudt4, Stard8, Scarb2,
Shisa2, Slc25a13, Ehd4, Pcdhgc3, Cbx4, Cyrib, Tifab, Samd5, Sgpp1, Itpr1, Trpm3, Ctbp2, Endou, IL1F9, Hnmt, Ppm1f, Sh3bp5, Ednra, Gnaq, Gstm1, Mdfic, Rhobtb3, Megf10, Eml4, Lrrc58,
Alas1, Rrp15, Aatk, Nherf2, Sh3tc1, Sgms2, Mef2c, Rapgef5, Mpo, Rassf8, Epha7, Nlrp1a, Ccno, Sorl1, Mcemp1, Sptssa, Lbp, Chrm3, Pik3ap1, Hp, Ppic, Myl10, Tm6sf1, Fgd4, Hk3,
Kcnip3, Mgst1, F3, Atg4c, Ifngr1, Scamp1, Il12a, Tigar, Kctd12, Galc, Dixdc1, Pde8a, Reep3, Nav2, Rab32, Tmc3, Trem3, Mogat2, Slc36a4, Ica1, Hsd11b1, Pla2g5, Tnfrsf13b, Pcnx1, Lamb3,
Aoah, Greb1, Lrig3, Entpd1, Egfl7, Stap2, Dnmt3b, Polr3g, Cc2d2a, Cfap57, Pgd, Zbtb38, Dock1, Synj2, Mreg, Ly6c2, Tmem119, Lrp5, Ly75, Alpk1, Lgr4, Zbtb18, Bcl2l14, Ugt1a7c, Nos1ap,
Glis3, Svil, Myo7a, Rsbn1, Map3k1, Lpcat1, Sox4, Qsox1, Wdfy3, Jarid2, Trim30a, Pik3r6, Ccdc149, Ggta1, Tma16, Ssrp1, Rasgef1b, Fzd3, Tut4, Prrg1, Ppm1h, Elane, Acad9, Cdca7, Arhgap21,
Wls, Sun2, Mgst2, Oxct1, Gm7694, Sema4c, Sp100, Cttnbp2, Tex2, S100a1, Dgat2, Map3k20, Stk26, Lin28a, Pkp4, Clec12a, Tgfbr3, Acp3, Csn2, Six4, Zmynd11, Pwwp2b, Olfml2b, Vav3, Gpr65,
Maged2, Il15ra, Gab1, Ptgr1, Acaa2, Ctnnd1, Tgm3, Col4a2, Acp6, Gm1604a, Nrp2, Scmh1, Zfp991, Fkbp5, Nat8l, Six1, Tfpi2, Lyz2, Ldlrad3, Gsr, Sptan1, Snx9, Ugt1a8, Gpat4, Scly,
Sort1, Nid2, Tfec, Pam, Csprs, Galnt7, Elavl2, Raph1, Arid5b, Plxnd1, Pik3r1, B4galt6, Galm, Pde11a, Slfn4, Rnf213, Tnfrsf1b, Prtn3, Kctd1, Bhlhb9, Atp2b1, Mefv, Pde2a, Sntb1, Mctp1

Down-regulated or lower (250):
Ache, Acot11, Acp5, Acsbg1, Acvr1c, Add3, Adgrg1, Aff3, Ahi1, Aida, AIM1, Alox15, Alox5, Angpt1, Ankrd6, Anpep, Anxa7, Aqp3, Aqp9, Arl4d, Asb17, Atosb, Atp13a3, Atp1b2, Atxn1,
Bbx, Blvrb, Bmp4, Bmpr2, C3ar1, C5ar2, Cacng8, Camk1d, Casp3, Ccr3, Cd200r4, Cd72, Cd82, Cdk5rap1, Cds2, Ces2g, Ckmt1, Clcn3, Cma1, Cobl, Cpox, Crem, Csf2rb2, Ctnna1, Cttn,
Cuedc1, Cyp4a12a, Cyp4f18, Cyth3, Dcaf12l1, Dyrk3, Egr1, Eif5a2, Emc9, Ephb6, Epx, Erv3, Esx1, Esyt2, F2r, Faah, Fam234b, Fcer1a, Fchsd1, Fgf15, Fgfr1, Flnb, Fyb1, Gapt, Garem1,
Gata1, Gata2, Gcnt1, Gfpt1, Glipr2, GM14548, Gmpr, Gna14, Gnb4, Gpc4, Gpr34, Grhl2, Gse1, Gss, H2-Oa, Hal, Hba-a1, Hbq1b, Hmgn1, Hoxc4, Hoxc5, Hspg2, Ica1l, Id2, Ikzf2,
Il1rl1, Il9r, Ints6l, Iqgap2, Iqsec1, Irag1, Itga2b, Itgb2, Itk, Jak2, Junb, Kcnk5, Kcnn4, Kel, Khnyn, Kifc3, Lama5, Lamc1, Lat, Ldhb, Lefty1, Leprot, Lilra6, Lmna, Lpcat2,
Lpin2, Lpxn, Lrrc42, Ly6g, Mafk, Maob, Map3k6, Mboat1, Mboat7, Meis3, Hgf, Mroh1, Mrpl52, Ms4a2, Muc20, Mxd1, Myo1d, Naaa, Nabp1, Ncoa4, Niban1, Niban2, Nrip1, Nrip3, Nrp1,
Nsf, Nt5c3, Nudt12, Oas3, P2rx1, P2rx7, P2ry1, P2ry14, Padi2, Pcdh1, Pcdh7, Pdcd1lg2, Pdlim5, Pdyn, Perp, Pip4k2a, Pira13, Pirb, Pkd1l3, Pkp3, Plcl2, Plec, Plp2, Pmfbp1, Podxl,
Prnp, Prr13, Prss28, Prss34, Ptger3, Ptms, Ptp4a3, Ptpn3, Rab27b, Rab38, Rab40b, Rb1, Rec8, Rhbdf1, Rmdn3, Rnd2, Rnf114, Rnf128, Zfp36, Rps6kl1, Runx1, S100a6, Samd11, Sdr39u1, Semg1,
Septin14, Serinc3, Sgms1, Slc11a2, Slc24a3, Slc37a3, Slc39a8, Lat2, Slc7a8, Slc8a1, Slfn14, Smap2, Snap23, Spire2, Spry4, Sptb, Sqor, Ssbp2, St3gal4, Tal1, Tbc1d22b, Tbr1, Tbxas1, Tespa1, Tfr2, Thsd4,
Tjp1, Tm4sf5, Tmcc3, Tmem229b, Tmem51, Tmem63c, Tmem64, Tmt1a, Tmtc2, Tpsb2, Tpsg1, Trbv13-2, Trpm4, Tspo2, Tubb3, Uba7, Ugcg, Unc13b, Vat1, Vopp1, Zfp106, Zfp385a, Zfpm1, Zmat3

Study: GSE136850
